Gene set: CPC013 HCC515 6H-hy-11009-10.0
Species: Homo sapiens
Database: Enrichr library LINCS L1000 Chem Pert
Set type: genes differentially expressed after treatment with a drug or compound
Resource: https://clue.io/

Up-regulated or higher (43):
- ZSCAN12 (zinc finger and SCAN domain containing 12)
- CYP3A43 (cytochrome P450 family 3 subfamily A member 43)
- NCK2 (NCK adaptor protein 2)
- PTMA (prothymosin alpha)
- TIPARP (TCDD inducible poly(ADP-ribose) polymerase)
- CTRB2 (chymotrypsinogen B2)
- CD68 (CD68 molecule)
- CACTIN (cactin, spliceosome C complex subunit)
- HNRNPA3 (heterogeneous nuclear ribonucleoprotein A3)
- WASHC3 (WASH complex subunit 3)
- EDN1 (endothelin 1)
- ZNF83 (zinc finger protein 83)
- COG7 (component of oligomeric golgi complex 7)
- RIPOR1 (RHO family interacting cell polarization regulator 1)
- NOP14-AS1 (NOP14 antisense RNA 1)
- BMAL1 (basic helix-loop-helix ARNT like 1)
- MAP2K2 (mitogen-activated protein kinase kinase 2)
- TATDN2 (TatD DNase domain containing 2)
- ADAM17 (ADAM metallopeptidase domain 17)
- CADM4 (cell adhesion molecule 4)
- ZNF821 (zinc finger protein 821)
- CDC45 (cell division cycle 45)
- KLHL27 (kelch like family member 27)
- FAM234B (family with sequence similarity 234 member B)
- FRMPD1 (FERM and PDZ domain containing 1)
- ARHGEF18 (Rho/Rac guanine nucleotide exchange factor 18)
- NPY (neuropeptide Y)
- PPP1R7 (protein phosphatase 1 regulatory subunit 7)
- ZNF862 (zinc finger protein 862)
- FPGS (folylpolyglutamate synthase)
- EXT1 (exostosin glycosyltransferase 1)
- APOOL (apolipoprotein O like)
- CCNH (cyclin H)
- UBR5 (ubiquitin protein ligase E3 component n-recognin 5)
- ZZEF1 (zinc finger ZZ-type and EF-hand domain containing 1)
- PTPN22 (protein tyrosine phosphatase non-receptor type 22)
- CHL1 (cell adhesion molecule L1 like)
- C2orf72 (chromosome 2 open reading frame 72)
- CFAP298 (cilia and flagella associated protein 298)
- MTMR7 (myotubularin related protein 7)
- CASQ2 (calsequestrin 2)
- BBIP1 (BBSome interacting protein 1)
- ITGA2B (integrin subunit alpha 2b)

Down-regulated or lower (69):
- ACTN2 (actinin alpha 2)
- ADH5 (alcohol dehydrogenase 5 (class III), chi polypeptide)
- AGK (acylglycerol kinase)
- ALPG (alkaline phosphatase, germ cell)
- AMACR (alpha-methylacyl-CoA racemase)
- AMDHD2 (amidohydrolase domain containing 2)
- AP1S1 (adaptor related protein complex 1 subunit sigma 1)
- ARHGAP35 (Rho GTPase activating protein 35)
- ARID5B (AT-rich interaction domain 5B)
- ARSD (arylsulfatase D)
- AURKA (aurora kinase A)
- BHLHE40 (basic helix-loop-helix family member e40)
- BRF2 (BRF2 general transcription factor IIIB subunit)
- CACNA1I (calcium voltage-gated channel subunit alpha1 I)
- CARMIL1 (capping protein regulator and myosin 1 linker 1)
- CASKIN2 (CASK interacting protein 2)
- CCHCR1 (coiled-coil alpha-helical rod protein 1)
- CCT6A (chaperonin containing TCP1 subunit 6A)
- CENPC (centromere protein C)
- CLCNKB (chloride voltage-gated channel Kb)
- CLDN7 (claudin 7)
- CNOT4 (CCR4-NOT transcription complex subunit 4)
- CYP3A43 (cytochrome P450 family 3 subfamily A member 43)
- CYP4F11 (cytochrome P450 family 4 subfamily F member 11)
- DPYD (dihydropyrimidine dehydrogenase)
- DPYSL3 (dihydropyrimidinase like 3)
- EED (embryonic ectoderm development)
- EML3 (EMAP like 3)
- EPHX2 (epoxide hydrolase 2)
- ERVMER34-1 (endogenous retrovirus group MER34 member 1, envelope)
- FAM149B1 (family with sequence similarity 149 member B1)
- FDFT1 (farnesyl-diphosphate farnesyltransferase 1)
- FGA (fibrinogen alpha chain)
- FPR3 (formyl peptide receptor 3)
- FXYD7 (FXYD domain containing ion transport regulator 7)
- GGA2 (golgi associated, gamma adaptin ear containing, ARF binding protein 2)
- GM2A (ganglioside GM2 activator)
- GPHN (gephyrin)
- HLTF (helicase like transcription factor)
- HOXB8 (homeobox B8)
- HS6ST1 (heparan sulfate 6-O-sulfotransferase 1)
- JMJD6 (jumonji domain containing 6, arginine demethylase and lysine hydroxylase)
- JPT2 (Jupiter microtubule associated homolog 2)
- KCNA6 (potassium voltage-gated channel subfamily A member 6)
- LRP10 (LDL receptor related protein 10)
- MNAT1 (MNAT1 component of CDK activating kinase)
- NALF2 (NALCN channel auxiliary factor 2)
- NNT (nicotinamide nucleotide transhydrogenase)
- NUP93 (nucleoporin 93)
- PHKB (phosphorylase kinase regulatory subunit beta)
- PLXNA1 (plexin A1)
- PPP1R14B (protein phosphatase 1 regulatory inhibitor subunit 14B)
- PRDX6 (peroxiredoxin 6)
- RAB3GAP1 (RAB3 GTPase activating protein catalytic subunit 1)
- RFPL2 (ret finger protein like 2)
- RPL18 (ribosomal protein L18)
- SH3BP5 (SH3 domain binding protein 5)
- SLC22A1 (solute carrier family 22 member 1)
- SLC25A14 (solute carrier family 25 member 14)
- SLC3A2 (solute carrier family 3 member 2)
- SMNDC1 (survival motor neuron domain containing 1)
- SMYD3 (SET and MYND domain containing 3)
- SPAG7 (sperm associated antigen 7)
- SPINK2 (serine peptidase inhibitor Kazal type 2)
- SSTR3 (somatostatin receptor 3)
- SYNE2 (spectrin repeat containing nuclear envelope protein 2)
- TBC1D9 (TBC1 domain family member 9)
- XPNPEP2 (X-prolyl aminopeptidase 2)
- ZNF586 (zinc finger protein 586)
